thioridazine-417
Homo sapiens, Enrichr library Old CMAP

Set type: genes differentially expressed after treatment with a drug or compound
Resource: http://www.broadinstitute.org/cmap/

Up-regulated or higher (100):
KBTBD4, SLC17A7, FNDC3A, LENEP, HBP1, ATG13, NSG2, CIAO3, DYNC1I1, CDYL, PLAAT2, CCNP, ESR2, NF2, C19orf73, APOC1, ADISSP, SNX6, MZF1, ATXN2, HTR4, ZNF460, PHF20, DAXX, ASNS,
PLEKHM2, IFIT3, ISG20, PLAC4, TNS1, SLC7A11, CTRB2, CRYAA, PCP4, CACNB1, CORO1B, TFE3, CDC25C, SHB, IDI1, NPPA, BTG1, LLGL1, PWP2, INSIG1, GADD45B, ABCF2, OAS2, BHLHE40, C1QL1,
DENND3, CHRM4, SLC13A3, VRK3, TRIB3, CANX, ATXN1, PRCP, TNFRSF13B, CAMK2B, CCNG2, ZNRF4, BNIP1, CRYAB, EPHB1, EPHA4, DGCR11, CNTRL, SUGP2, LDLR, CHAC1, OAS3, LOC100287552, WIZ, LPIN1,
DDIT4, DOK4, NADK, PLEC, ENOX2, PIP5K1A, H1-3, DUSP4, RELB, SH3BP2, TMEM176A, BCL6, RRAS, SOX21, IER3, P2RX1, DHCR7, AIPL1, SURF2, TINAGL1, MEF2D, ITGA3, TTR, DYRK1B, JUND

Down-regulated or lower (100):
- AAAS (aladin WD repeat nucleoporin)
- ADAMTS6 (ADAM metallopeptidase with thrombospondin type 1 motif 6)
- AEN (apoptosis enhancing nuclease)
- APOBEC3C (apolipoprotein B mRNA editing enzyme catalytic subunit 3C)
- ARMC7 (armadillo repeat containing 7)
- ARSA (arylsulfatase A)
- CCNL2 (cyclin L2)
- CD300C (CD300c molecule)
- CD82 (CD82 molecule)
- CDK5RAP1 (CDK5RAP1 mitochondrial tRNA methylthiotransferase)
- CEBPE (CCAAT enhancer binding protein epsilon)
- CENPO (centromere protein O)
- CFAP70 (cilia and flagella associated protein 70)
- CFAP74 (cilia and flagella associated protein 74)
- CHCHD7 (coiled-coil-helix-coiled-coil-helix domain containing 7)
- CORO1A (coronin 1A)
- CRABP1 (cellular retinoic acid binding protein 1)
- CROCCP2 (CROCC pseudogene 2)
- CRY1 (cryptochrome circadian regulator 1)
- CWF19L1 (CWF19 like cell cycle control factor 1)
- CYSLTR2 (cysteinyl leukotriene receptor 2)
- DCPS (decapping enzyme, scavenger)
- DDAH1 (dimethylarginine dimethylaminohydrolase 1)
- DECR2 (2,4-dienoyl-CoA reductase 2)
- DMBT1 (deleted in malignant brain tumors 1)
- DMTN (dematin actin binding protein)
- DNAJC24 (DnaJ heat shock protein family (Hsp40) member C24)
- DTWD1 (DTW motif tRNA-uridine aminocarboxypropyltransferase 1)
- ECE2 (endothelin converting enzyme 2)
- EPM2AIP1 (EPM2A interacting protein 1)
- EXOSC9 (exosome component 9)
- FABP5 (fatty acid binding protein 5)
- FCGR1BP (Fc gamma receptor Ib, pseudogene)
- FCHSD2 (FCH and double SH3 domains 2)
- FOXD1 (forkhead box D1)
- FOXN3-AS2 (FOXN3 antisense RNA 2)
- GABRB2 (gamma-aminobutyric acid type A receptor subunit beta2)
- GATC (glutamyl-tRNA amidotransferase subunit C)
- GJA9 (gap junction protein alpha 9)
- GNA14 (G protein subunit alpha 14)
- GNAI2 (G protein subunit alpha i2)
- GNRH2 (gonadotropin releasing hormone 2)
- KRT32 (keratin 32)
- LRFN4 (leucine rich repeat and fibronectin type III domain containing 4)
- LRRC37A3 (leucine rich repeat containing 37 member A3)
- LSM14B (LSM family member 14B)
- MAGEB2 (MAGE family member B2)
- MALL (mal, T cell differentiation protein like)
- MANSC1 (MANSC domain containing 1)
- MATK (megakaryocyte-associated tyrosine kinase)
- MINDY3 (MINDY lysine 48 deubiquitinase 3)
- MRPL44 (mitochondrial ribosomal protein L44)
- MTERF3 (mitochondrial transcription termination factor 3)
- MYL12B (myosin light chain 12B)
- MYO19 (myosin XIX)
- NCKAP1L (NCK associated protein 1 like)
- NCS1 (neuronal calcium sensor 1)
- NIP7 (nucleolar pre-rRNA processing protein NIP7)
- NIPSNAP3B (nipsnap homolog 3B)
- NMNAT2 (nicotinamide nucleotide adenylyltransferase 2)
- NPFFR1 (neuropeptide FF receptor 1)
- NRSN2 (neurensin 2)
- NUBPL (NUBP iron-sulfur cluster assembly factor, mitochondrial)
- ODAD2 (outer dynein arm docking complex subunit 2)
- OR10J1 (olfactory receptor family 10 subfamily J member 1)
- OR7A17 (olfactory receptor family 7 subfamily A member 17)
- P2RY2 (purinergic receptor P2Y2)
- PCOTH (prostate and testis expressed opposite C1QTNF9B and MIPEP)
- PDZD7 (PDZ domain containing 7)
- PEX12 (peroxisomal biogenesis factor 12)
- PFKFB1 (6-phosphofructo-2-kinase/fructose-2,6-biphosphatase 1)
- PIK3C2B (phosphatidylinositol-4-phosphate 3-kinase catalytic subunit type 2 beta)
- PLA2G12A (phospholipase A2 group XIIA)
- PLEKHB1 (pleckstrin homology domain containing B1)
- POLD4 (DNA polymerase delta 4, accessory subunit)
- POLR1G (RNA polymerase I subunit G)
- PRDM11 (PR/SET domain 11)
- PRDM14 (PR/SET domain 14)
- PUS3 (pseudouridine synthase 3)
- RAI14 (retinoic acid induced 14)
- RASL10A (RAS like family 10 member A)
- RHOH (ras homolog family member H)
- RNF141 (ring finger protein 141)
- ROBO4 (roundabout guidance receptor 4)
- SCIN (scinderin)
- SERPINB8 (serpin family B member 8)
- SH3GL1 (SH3 domain containing GRB2 like 1, endophilin A2)
- SMYD5 (SMYD family member 5)
- STAT5A (signal transducer and activator of transcription 5A)
- SUSD4 (sushi domain containing 4)
- TGM5 (transglutaminase 5)
- TIPIN (TIMELESS interacting protein)
- TMEM168 (transmembrane protein 168)
- TMEM74B (transmembrane protein 74B)
- TMSB15A (thymosin beta 15A)
- TOLLIP (toll interacting protein)
- WNT1 (Wnt family member 1)
- WT1-AS (WT1 antisense RNA)
- ZNF189 (zinc finger protein 189)
- ZNF652 (zinc finger protein 652)
